Gene set: CPC007 HCC515 6H-BRD-K84203638-10.0
Species: Homo sapiens
Database: Enrichr library LINCS L1000 Chem Pert
Set type: genes differentially expressed after treatment with a drug or compound
Resource: https://clue.io/

Up-regulated or higher (50):
- CHMP4A (charged multivesicular body protein 4A)
- IGHM (immunoglobulin heavy constant mu)
- XK (X-linked Kx blood group antigen, Kell and VPS13A binding protein)
- STK25 (serine/threonine kinase 25)
- PNP (purine nucleoside phosphorylase)
- ITGB3 (integrin subunit beta 3)
- CCND2 (cyclin D2)
- CD8B (CD8 subunit beta)
- REEP4 (receptor accessory protein 4)
- PLPBP (pyridoxal phosphate binding protein)
- LEPR (leptin receptor)
- IL13RA1 (interleukin 13 receptor subunit alpha 1)
- NPAS2 (neuronal PAS domain protein 2)
- TCP11L1 (t-complex 11 like 1)
- NRF1 (nuclear respiratory factor 1)
- BHMT2 (betaine--homocysteine S-methyltransferase 2)
- BCL7C (BAF chromatin remodeling complex subunit BCL7C)
- ARSD (arylsulfatase D)
- HSPA13 (heat shock protein family A (Hsp70) member 13)
- KLHL20 (kelch like family member 20)
- NPEPL1 (aminopeptidase like 1)
- ATP6V1G1 (ATPase H+ transporting V1 subunit G1)
- PPP1R14B (protein phosphatase 1 regulatory inhibitor subunit 14B)
- PSMF1 (proteasome inhibitor subunit 1)
- PARM1 (prostate androgen-regulated mucin-like protein 1)
- MCTP1 (multiple C2 and transmembrane domain containing 1)
- ADCK2 (aarF domain containing kinase 2)
- FPGS (folylpolyglutamate synthase)
- NTRK2 (neurotrophic receptor tyrosine kinase 2)
- TALDO1 (transaldolase 1)
- NR0B1 (nuclear receptor subfamily 0 group B member 1)
- PCGF1 (polycomb group ring finger 1)
- MELK (maternal embryonic leucine zipper kinase)
- CASKIN2 (CASK interacting protein 2)
- MPZL1 (myelin protein zero like 1)
- RPA1 (replication protein A1)
- BRD3OS (BRD3 opposite strand)
- P2RY2 (purinergic receptor P2Y2)
- NR0B2 (nuclear receptor subfamily 0 group B member 2)
- SHTN1 (shootin 1)
- HSPH1 (heat shock protein family H (Hsp110) member 1)
- APBB2 (amyloid beta precursor protein binding family B member 2)
- STK39 (serine/threonine kinase 39)
- MOCS2 (molybdenum cofactor synthesis 2)
- SPICE1 (spindle and centriole associated protein 1)
- IL16 (interleukin 16)
- KCNK15 (potassium two pore domain channel subfamily K member 15)
- PPP2R5C (protein phosphatase 2 regulatory subunit B'gamma)
- ATP8B2 (ATPase phospholipid transporting 8B2)
- FBXO24 (F-box protein 24)

Down-regulated or lower (28):
ABHD5 AKR1C1 ALDOB APEH ARHGAP15 ATF4 ATP2C1 BEX4 BHMT C5 CAPNS1 CAPRIN1 CASP10 CENPM CLDN7 ERAP1 FDFT1 GAR1 HLF HLTF HNRNPH2 PCM1 PTK2B RFX5 ZNHIT1
ZPBP ZRSR2 ZSCAN12
